Organism: Homo sapiens
Source: Enrichr library LINCS L1000 Chem Pert Consensus Sigs
Set type: genes differentially expressed after treatment with a drug or compound
Resource: https://maayanlab.cloud/sigcom-lincs/#/Download

Up-regulated or higher (247):
LTBP3, LYPLA1, STK39, NRN1, TCEAL1, PVALB, KCNMB1, TOX3, NEBL, ZNF91, PKD2, TCEAL2, G6PD, COG7, TCEAL4, RAP2A, GPR137B, FCER1A, SOX10, GPNMB, PEG3, COL9A2, DNM3, IFNG, SRGN,
TXNDC9, DES, KCNJ16, PRKACB, S100A9, CRYAB, PEG10, NQO1, ASCL1, ITGB3BP, SLC25A14, GALNT14, MN1, LITAF, DUSP2, SLC25A36, DLK1, DCX, BEX4, MCUB, COPS7A, PKM, MAGOH, HDGFL3, SUPV3L1,
TNC, PCNA, TRAPPC3, FZD1, MAP1B, SKAP2, SLC25A46, GPX2, LY96, NCAM1, RHOBTB1, PRKCB, SMARCA2, TIMM22, ARMCX2, POLR2I, CTSK, WFDC2, DDX3Y, PDLIM3, TAGLN, ACKR3, PDLIM7, PTPRM, CEACAM8,
TIGAR, PRNP, GYG1, COL4A6, SIX1, NR1D2, PCP4, LTF, AK4, LCN2, TOR1AIP1, RPS4Y1, CD52, MBP, ODC1, COL4A5, PLCB1, SPP1, UCHL1, PRUNE2, SLIT2, SUMO3, TAGLN3, ENC1, AMIGO2,
CAMP, NOX4, ALOX5AP, CCNA1, SRPX, DLD, TGFB1, IFRD2, PKIA, AKR1C3, ITM2A, FOLR1, PFKP, PLPP3, CD74, PFN2, MLLT11, PNMA8A, CD9, NREP, ZNF331, CREB1, TIMP3, TYROBP, FAM171A1,
FHOD3, S100A8, NRIP3, BCAS3, IFI16, COMMD8, NRCAM, SPOCK1, GOLGA8A, PYROXD1, FN1, GAS1, GNPTAB, FBN2, CXCL14, MLLT3, ZNF274, CD48, AKR1C2, ITGAE, KRR1, ARHGEF3, TCN1, RELN, PEA15,
AKR1C1, EPHA3, CCL5, CLEC2B, PLBD1, SERPINE2, KIF1A, CNN1, ACTA2, JUNB, KRT7, NMU, KRAS, SUCLG2, GALNT6, SRC, HLA-DRA, PCSK1N, PTPRK, CIAO3, RIT1, CAMK2N1, PIK3R1, MAL, CYP1B1,
NEFH, STK26, NAP1L2, NUAK1, CCDC85B, GNG11, NAV2, HTRA1, WWTR1, LBH, ZIC1, OXR1, CHRDL1, MMP7, BNC2, MFAP5, PHACTR2, FABP7, FHL1, EOGT, TIPRL, PLEKHO1, GTPBP8, CCND2, YBX3,
ABHD4, S100P, TFEC, SVIL, SELENOW, SIK1, TUBA1A, ZSCAN18, MTMR6, RCN2, TOPBP1, DEK, S100A12, EGR2, SNCA, ENO2, LPAR6, KIF14, ACTR2, AKR1B1, SMC6, MGAM, SUB1, FLNA, CKAP4,
NR1H2, GPX3, CASD1, TPM4, RBL2, PTGER4, FTH1, LYZ, MCTP1, ALDH3A1, CHST2, LDB3, SLC38A1, MAD2L1, AHNAK2, BCL2A1, TFAM, LXN, HDDC2, ARHGEF4, SMYD3, BHLHE41

Down-regulated or lower (248):
AADAC ABCA8 ACADVL ACSL5 ADCY9 ADGRG6 ADH5 AGTR1 AHNAK ALB AMDHD2 ANKRD10 APOLD1 ARHGAP29 ARID5B ASS1 AXL BANK1 C4BPA C6 CACNA1D CAPN2 CARHSP1 CASP10 CASP2
CASP7 CD209 CD302 CD36 CD44 CD99 CES3 CHMP6 CHN1 CHN2 CHSY1 CLTA CNOT4 COCH COLEC12 COQ8A CPM CRAT CRH CRYBG1 CTSA CTSV CXCL2 CYB5A CYP2C18
CYP2C9 CYP4B1 DAXX DDAH1 DDX42 DEFA5 DEFB4A DENND3 DEPP1 DHCR24 DKK1 DLC1 DNAJA3 DPP4 DSG1 DYNLRB1 EEF1A2 EIF2AK1 EIF2S3 EIF4H EIF5A ELL2 ELOVL5 ENAH EXO1
EZR F13A1 FASTKD5 FBLN2 FKBP11 FKBP14 FKBP5 GABPB1 GAL GATA6 GATM GC GDPD5 GLA GPR37 GPRC5A GRB7 GSTA1 GSTZ1 GUSB HILPDA HLA-DOB HMBOX1 HMGB3 HOXC6
HSD17B4 HYAL1 IFI6 IGFBP2 IL17RB IL1R1 INSR IRS2 ISG15 ITM2C JPT2 KCNE4 KIAA0040 KIF13B KLF6 KRT1 KRT2 LAMA3 LAP3 LBP LGALS4 LIF MAGEA1 MAGEA12 MAGEA3
MAGEA4 MAGEA6 MERTK MGLL MKNK2 MMD MMP11 MMP19 MPHOSPH6 MPP1 MSX1 MT1E MT1G MT1H MT1HL1 MT1M MT2A MTUS1 MYBL1 MYO1B NFE2L3 NID1 NOAZFP NPY1R NR2F6
NSUN5 NUDT9 OPHN1 OSBPL3 OXA1L PCOLCE PCSK5 PDLIM1 PEX11A PGGHG PHOX2B PLA2G1B PLAAT3 PLCE1 PLIN2 PLPPR4 PMEPA1 PNISR PNN PPARG PPL PRDX2 PRSS3 RAB25 RAB9A
RALBP1 RAMP1 RAPGEF4 RAPGEF5 RBM6 REG1A REG3A RET RFTN1 RGL2 RGS5 RNASE1 RPL36AL RRAD RREB1 RRS1 S100A10 SCAND1 SCD5 SCGB2A2 SDC2 SEC14L1 SEC62 SELENOP SERPINA1
SERPINB4 SERPINB6 SERPINB9 SFTPA2 SFTPB SFTPD SIGLEC1 SLC1A1 SLC27A2 SLC39A14 SLC43A3 SORBS3 SPINK1 SPRED2 SSX1 ST14 STC1 STK10 STT3A SWAP70 SYBU TBX3 TCF7 TCTN2 TENT5A
TFF3 TFPI TFRC TKTL1 TLR4 TM4SF4 TMBIM6 TMEM176A TMEM176B TMT1A TOM1L1 TPD52 TPPP3 TSPAN13 TTR TWIST1 UBE2H UBE3C UNC13B VCL WDTC1 WNK1 XPO7

Gene list: Odanacatib
